# CB-25-VR83_10uM

Organism: Homo sapiens
Source: Harmonizome dataset NIBR DRUG-seq U2OS MoA Box Gene Expression Profiles
Set type: drug perturbation
Association: gene-drug perturbation associations by differential expression of gene following drug perturbation
Measurement: gene expression by RNA-seq

Dose=10uM (Novartis)

Increased expression (246):
SCD NNMT SQSTM1 GPX1 TIMP1 MT2A FDXR DHCR7 ITM2C UPP1 BAX BLVRB EIF4EBP1 CDPF1 NPC2 GDF15 ID1 PHPT1 CST3 TRIB3 NUPR1 FASN CTSB GALE TGM2
HTN1 FTH1 ITGB5 ID3 MAGED2 PHLDA3 BLOC1S1 RPLP2 GRN SH3D19 SYTL1 FDFT1 CCL3 GLRX IGFBP7 MFGE8 FADS2 SUGCT HRNR FDPS SFTPA2 QPRT MVD PYCR1 SAT2
SELENOM HMOX1 CD63 SERF2 CD70 DHCR24 TP53I3 BEST4 SH2D5 RABAC1 POLD4 PCYT2 MS4A15 C19orf33 ACSS2 TRAPPC6A PDLIM4 ECI1 MDK AP1M2 PLK3 LAMA1 SSR4 ARPC1B MZT2B
RPLP1 KRT34 BCL2L1 CSTB RNASEK FTL RNF145 SMIM29 SAA2 CEBPB CORO1B CSNK1E NT5DC4 TUBB6 EGFL7 DMKN APRT GPX4 AKR1A1 PHC2 S100A6 IFFO1 CCN2 ECH1 LARP6
SCAND1 WIPI1 AVPI1 KIFC3 NFKBIE CYFIP2 P3H1 TMSB10 SPNS1 PGP SLC66A1 P4HB TPST1 ITGA3 NINJ1 SHC1 SLC1A5 ERG28 CYSTM1 IFI27L2 ORAI3 TNFRSF12A CERS4 CSNK1D AGTRAP
RHOC GABARAP AK5 ATF4 CD59 SUN3 KISS1 YIF1A ERCC1 PSMB8 FAM50A PARD6G MIMS2 PIK3IP1 NTRK1 MYL2 HLA-B RPS19BP1 PPIB LTBR ABHD4 ZNF114 MBOAT7 HAX1 AEBP1
CACNA2D4 PPP1R15A CDK2AP2 TNNI3 NSDHL COPRS CYGB HEXA TMEM219 NAPSA KLHDC7B PADI4 GSTP1 DPM3 LMBR1 CEBPD CLCN7 STX3 COX6B1 CIB1 SPOCD1 MPG MXD4 ASS1 MVK
ZMAT3 SLC12A9 EPHA2 SNX8 HMGA1 CTSD LAMTOR1 BEX2 ITIH5 PI4K2A GPNMB FLYWCH1 MED10 ISCU PRAG1 NOP10 RHOF HRK HLA-E MYDGF CCL3L1 TMBIM1 PMEPA1 COX5B EPAS1
C12orf57 VEGFB FAM89B CYP4F11 ELOB GOLT1A MZT2A COPE SPG21 LETM2 PEA15 PCDH7 SMDT1 PARVA SLC2A3 SDC4 CDC42EP5 ASAH1 RPS27 NECTIN4 IL18 BBC3 ALDH1L2 INSIG1 SP140
TM4SF1 ERP29 SLC67A1 FAM167B MLF2 POU2F2 KANK3 NRGN TRAF4 SCG5 RPL37A EBI3 TOM1 FKBP9 CLEC1B GRINA IL21R VAT1 SHISA9 TRPT1 ACTA2

Decreased expression (212):
DHRS2, RRM2, PCLAF, JPT1, STMN1, HSP90AB1, VIM, EDN2, TPM1, RAN, HNRNPD, NAP1L1, RPL22L1, CALM2, TPI1, BIRC5, HNRNPA1, XRCC6, HSPA1A, TOP2A, CENPM, HNRNPC, PSMD2, ENO1, MCM3,
RBM3, ACTG1, UBE2C, PRDX1, TFDP1, SNX5, CYCS, SRSF2, HNRNPAB, IMPDH2, CDC20, TACC3, YWHAQ, COTL1, RPS9, TK1, TUBB4B, RPL10A, EEF1A2, GNB1, RPL4, TEF, DNMT1, MYL6, RPS27A,
CCT3, PDLIM1, MCM4, RPL5, HSD17B4, SOD1, TUBB, DYNLL1, SEPTIN7, KIF4A, POTEF, KRT75, EIF3C, CSE1L, DTYMK, TRIM28, XPO1, CDKN3, ILF2, CCNE1, SLBP, CKB, PGK1, DNAJC5, LDHB,
NPM1, CHCHD2, SIVA1, TUBA1B, RANBP1, L1CAM, SPAG5, RPS8, FSTL1, LDHA, URGCP-MRPS24, KIF5B, STEAP3, CCT5, PBK, TMPO, EIF4G2, CCT2, HNRNPA2B1, NPPB, HSPB1, RPS13, MELK, MATR3, ANXA2,
WNT11, MARCKSL1, YWHAH, PRDX3, FBL, RPS16, ATP5MC1, MCM7, SRSF9, CLDN4, RPS12, POLR3K, TPX2, ERH, FKBP1A, PTMA, CPA4, KIF11, FBXO5, FEN1, KRT80, CDCA4, MN1, TFRC, ATP5F1B,
TRIP13, MAGED1, CDC45, TYMS, TMSB4X, RPS4X, RPL6, RPL30, RHOA, DHX9, MTHFD2, PKNOX1, TMEM37, SFPQ, SRSF3, DPYSL3, BUB1, SRP14, SPARC, DLGAP5, PHIP, RPL7, APOLD1, SLC25A21, CENPF,
GINS2, RPL9, AURKB, NCAPD3, OIP5, CKAP5, VPS72, SFXN2, GGH, GCFC2, MYBL2, DCBLD1, RPL27A, LRR1, CRABP2, TEDC2, PPP1CC, MCM10, ESPL1, MAD2L1, HR, YBX1, NBEAL1, CCDC34, ATP5PO,
PPM1G, RPS20, UQCRFS1, USP1, CNIH1, RPL12, FANCD2, CALM1, RPS29, PCBP1, UBE2T, HMGB1, HJURP, MED12, SRSF7, ZWILCH, CCNB1, CDCA2, ZMPSTE24, KAT6B, TAGLN2, SIN3B, MCM6, RAD21, DNAJC9,
NDUFS1, SCLT1, RPS17, KIF2C, CDCA8, SLC25A5, BZW2, NCAPG2, CCNA2, CSRP2, BUB1B, GLS2
